Set: CRCGN015_MCF10A.WT.HP_24H:B15
Species: Homo sapiens
Database: Harmonizome dataset Carcinogenome Chemical Perturbation Carcinogenicity Signatures
Description: hp163 perturbation at 24 h in MCF10A.WT.HP (Carcinogenome)
Set type: small molecule perturbation
Association: gene-small molecule perturbation associations by differential expression of gene following small molecule perturbation
Measurement: gene expression by L1000 assay

Increased expression (16):
- EAPP (E2F associated phosphoprotein)
- SNAP25 (synaptosome associated protein 25)
- ABCB6 (ATP binding cassette subfamily B member 6 (LAN blood group))
- SPTSSA (serine palmitoyltransferase small subunit A)
- COMP (cartilage oligomeric matrix protein)
- TXNRD1 (thioredoxin reductase 1)
- TBX2 (T-box transcription factor 2)
- KDM5A (lysine demethylase 5A)
- VGLL4 (vestigial like family member 4)
- LGMN (legumain)
- CCL2 (C-C motif chemokine ligand 2)
- MCUR1 (mitochondrial calcium uniporter regulator 1)
- NR1H2 (nuclear receptor subfamily 1 group H member 2)
- STMN2 (stathmin 2)
- SPAG4 (sperm associated antigen 4)
- AGR2 (anterior gradient 2, protein disulphide isomerase family member)

Decreased expression (12):
- DERA (deoxyribose-phosphate aldolase)
- PCNA (proliferating cell nuclear antigen)
- XPNPEP1 (X-prolyl aminopeptidase 1)
- CRTAP (cartilage associated protein)
- TUBB6 (tubulin beta 6 class V)
- G3BP1 (G3BP stress granule assembly factor 1)
- KLRC3 (killer cell lectin like receptor C3)
- TLK2 (tousled like kinase 2)
- KLRC1 (killer cell lectin like receptor C1)
- ITPA (inosine triphosphatase)
- CST8 (cystatin 8)
- TMEM230 (transmembrane protein 230)
